Gene list: CRCGN016_MCF10A.WT.HP_24H:C01
Species: Homo sapiens
Database: Harmonizome dataset Carcinogenome Chemical Perturbation Carcinogenicity Signatures
Description: pcb126 10.0 um perturbation at 24 h in MCF10A.WT.HP (Carcinogenome)
Set type: small molecule perturbation
Association: gene-small molecule perturbation associations by differential expression of gene following small molecule perturbation
Measurement: gene expression by L1000 assay

Increased expression (8):
ST3GAL5, GNAI1, CCL2, TBPL1, TIPARP, MOK, SRC, CAB39

Decreased expression (10):
BPHL, CANT1, ARID4B, KDM3A, TARBP1, TCTA, STXBP2, TLR4, SNX7, MATN2
